Gene list: GSE93156 1 V 0 IDELALISIB HUMAN
Species: Homo sapiens
Database: Enrichr library RummaGEO DrugPerturbations 2025
Study: GSE93156
Set type: genes differentially expressed after treatment with a drug or compound
Resource: https://rummageo.com/

Up-regulated or higher (363):
AANAT, ABCB9, ABCC1, ADAM19, ADI1, AFF1, AK4, AK7, ALOX5, ALPL, AMACR, AMPD2, ANAPC5, ANKRD62, ANKZF1, APBB1IP, ARFGAP2, ARFRP1, ARHGAP17, ARL4C, ARMH2, ARRDC3, ATP2B4, ATP4A, ATP8B3,
B3GNT4, BAG6, BANP, BIK, BOLA2B, CACNA2D4, CADPS, CALB1, CBFA2T2, CCDC182, CCDC50, CCS, CD1D, CD38, CD3D, CD82, CD84, CD8A, CDCA3, CDKN2C, CEACAM1, CEP15, CEP250, CEP70, CERK,
CERS4, CES4A, CHD3, CHRNA6, CLASP1, CLEC1B, CLSTN1, CLVS1, CMBL, CMIP, CNPY3, COL4A1, COMMD4, COQ2, CORO1C, CPEB3, CPNE5, CSF2RB, CUEDC1, CUX1, CXCR3, CXXC4, CYBB, CYP2W1, CYTH4,
DCN, DENND1C, DENND6B, DHX58, DMBT1, DNM2, DOP1B, DPP3, DSCAML1, DTX4, DUSP5, DYNLT3, EGLN3, EHD1, EMB, ENO1, ENOSF1, ENTPD3, EPS15L1, ERCC5, ERMN, ESPL1, ESPNL, ESR2, EZR,
FAM120C, FAM43A, FCHO1, FGF11, FLNA, FOXI1, FXYD5, GAB3, GAD1, GAPDH, GATAD2B, GNG11, GOLGA8N, GPER1, GPM6A, GPR18, GPR65, GPSM3, GRAMD4, GRAP, GRIN3A, GRK5, GSE1, H1-3, H2BC11,
HDHD3, HENMT1, HEXIM1, HIP1R, HIPK2, HLA-DMB, HMCES, HMG20A, HMGN2, HMMR, HNRNPL, HRK, HROB, HSBP1L1, HSD17B4, HTR3A, ICAM2, ICAM3, IDUA, IFIT2, IGSF6, IL16, IL18R1, IL27RA, INO80C,
IQGAP3, IRAK3, IRF7, IZUMO4, JAG2, KATNAL1, KATNAL2, KCTD19, KDM2B, KDM4B, KLHL33, KLHL4, L1CAM, LAMA2, LAMA5, LAMB1, LDAF1, LDHA, LGALS8, LOC102724428, LPXN, LRCOL1, LRRC14B, LRRC25, LTB,
LTBP3, MAP2K1, MAP3K7CL, MAP4K5, MAPKAPK2, MAPRE2, MAST4, MCTP1, MCUB, MGAT5, MICAL3, MILR1, MKNK2, MMAB, MOB3A, MOGAT3, MROH8, MRTFA, MS4A4A, MS4A4E, MS4A6A, MSTN, MTFP1, MTTP, MYL4,
MYO3A, NAA80, NAALADL2, NBEAL2, NBPF10, NBPF19, NBPF20, NCF4, NCKIPSD, NDRG1, NECTIN1, NEK6, NFKBIZ, NLRC4, NLRP7, NOTCH4, NUDT13, NUDT18, NUMA1, NXPH4, OAS2, OAS3, OLFML2A, OPRK1, OR6C4,
OSGEP, P2RX5, P2RY14, P2RY8, PABIR2, PACSIN1, PBXIP1, PCDHA6, PCDHGB4, PCED1B, PCLAF, PDCD4, PDLIM1, PDPK1, PFKFB4, PGAM4, PGM1, PHYHD1, PIK3C2B, PIK3CG, PKM, PLAC8, PLCG2, PLCXD1, PLD4,
PLXNA2, POLR2A, PPCDC, PPFIA4, PPIL2, PRH2, PRKD2, PRMT7, PRTG, PSMB8, PXDN, QPCTL, QRICH1, R3HDM2, RAB36, RASGRF2, RASGRP2, REXO2, RGS19, RHBDF2, RHOB, RHOBTB2, RNASE6, RNASET2, ROBO2,
ROMO1, RRM2, SALL2, SARS2, SASH3, SCAMP5, SEL1L3, SERPINA9, SFMBT2, SH3KBP1, SIX1, SLC16A3, SLC25A45, SLC2A11, SLC2A4RG, SLC6A20, SLC6A8, SLC9A8, SLFN11, SLFN13, SLIT3, SLPI, SLX4IP, SMIM29, SNN,
SNTA1, SNX30, SOX30, SP140, SPATA4, SPSB2, SPTAN1, SPTBN1, SSPN, STAP1, STS, SUB1, SYNPO2, SYPL1, SYTL3, TAF15, TAPBP, TBC1D1, THAP9, TIPE2, TLE1, TLR4, TM7SF2, TMEM131L, TMEM132A,
TMEM143, TMEM154, TMEM229B, TMEM86B, TMSB4Y, TNFRSF13B, TNFSF8, TNNI1, TRIB2, TRMU, TRPM2, TRPT1, TSC22D3, TSPOAP1, TTC7A, UBE2E2, UNC119, UPK3BL1, VAV1, VCL, VDAC3, VPS37B, WASF2, WDFY4, WDR54,
WIPF1, WRAP53, XBP1, XK, XPNPEP1, YEATS2, YJU2, ZBTB46, ZHX2, ZMAT1, ZNF608, ZNF618, ZNF827

Down-regulated or lower (943):
SLC19A2, ADCY9, USP38, ANKRD65, XPR1, AREL1, PMM2, MTPAP, LDLRAD3, ASAH2B, SUV39H2, EVI5, NEK3, N4BP1, CDHR1, CFAP57, CCDC47, NECAP1, TRIM26, AGFG1, SGTB, TWNK, ATP1B3, KPNA4, FBXW11,
LPIN2, SLC25A12, SYNPO, GOLGA4, SEC62, MBOAT2, PHYH, LYN, USP25, RBM27, TMEM184C, ANO10, FKBP5, RFFL, TLR8, ITGA1, WDR47, TOR1A, JMJD6, EIF4E3, NOM1, PRKX, CD53, RPF2, TAF1D,
ABRAXAS2, ZNF134, WNK1, ZNF250, BROX, PIP5K1A, ZC3H12C, TUB, PTDSS1, POLR3A, BLM, SLC25A17, ZNF766, METTL2B, TP53BP2, ARHGAP31, BPGM, GYPC, B3GNT2, MYO1E, UTP25, GLYR1, CHD7, NUMBL, ZRANB1,
TMEM231, RAB29, DCUN1D2, SIKE1, LRRC8B, STT3B, CDC42EP3, CBLL1, KANSL2, EIF4EBP2, TFRC, BMF, UVRAG, MTMR12, CYTH3, FOCAD, ITGA3, AMER1, MT1E, ZNF225, SEPTIN11, MCTS2, SNAP29, IL7, PITPNB,
GIPC1, EBF1, SINHCAF, GJA1, DCAF12, RNF111, ARL8A, ZNF544, CHST3, DOK1, YOD1, KRT8, AICDA, CD302, THEMIS2, GAPVD1, XYLT1, BIRC3, APOC1, EDEM3, DRAM1, KIF3A, ZNHIT6, HIVEP2, RPRD1B,
EXOC2, ZNF124, TRIM4, GSG1L, LRIF1, PALLD, TRPM6, CDK6, PHF8, MED13, GZF1, EEA1, CCDC126, RDH10, HEATR1, HEATR5A, SAE1, MTFR1, KLF13, NTAQ1, TTLL11, BKGD, RYK, CXCR5, MEGF9,
PCBP4, ANK3, DHX36, NPHP1, MIS12, SEPSECS, CD63, CRLF2, GNA12, KLHL5, SEC61A1, POLR1D, ARHGAP9, ATL3, BTBD7, COBLL1, PRXL2C, SLC35B4, PIK3R3, TMED3, RANBP6, RABEP1, PRR14L, RDX, LPCAT4,
SNRK, SLC35H1, IKZF1, RGS10, CSRNP2, VPS26B, LARP1, IER3, DNAJC6, NTS, ZNF317, PGBD4, NCOA5, AGFG2, NIBAN1, UBE2W, FBXO45, TAF8, CR1L, RAB3GAP1, TSC22D2, NFE2L3, CAMSAP1, PIKFYVE, PTPN12,
IL15RA, RNF169, ADAM17, SLC4A7, CHSY1, TSHZ2, HOXC4, CEP170, REV3L, ZNF587, BLTP3A, EAF1, TBL1X, ABL2, MAP3K21, HDLBP, SAR1A, ZBED8L, CALU, TBC1D32, KAT6A, GID4, MAPK6, FAM91A1, GPT2,
TTC38, ASMT, SYP, TPRG1, RYR1, POGK, CDC42SE1, BTBD16, SRFBP1, ZNF780A, XPOT, DTHD1, PHF19, DUSP16, IL21R, PYGO1, TXLNA, TMED7-TICAM2, DAD1, ZNF430, VPS26C, RASSF4, RIPK1, TRPM7, GTF3C4,
INO80, TRAK1, KLHL9, TDP1, SLC9A9, SMIM13, TDRD9, KCNC4, FCHO2, STAT5B, PRAME, ARL10, RRP15, IFT56, DNAJB11, CSNK2A2, TAF4B, MEX3D, APBB1, CSRP1, MAP4K4, U2AF1L4, TM6SF1, MTERF3, NPR2,
ZNFX1, VKORC1L1, SERPINB1, ASAH1, ZNF549, NUDCD3, DUSP15, DDX59, PITPNA, PPP4R4, SNX27, NKRF, RNF216, ABHD3, PTPDC1, PTTG1IP, WDCP, PDIA6, CNST, TASOR2, MGA, ZNF543, TGM2, TNIP3, WDR12,
TMEM248, TSPAN2, UTP6, DDX3X, CARS1, RPSA, DHX33, SS18, ZNF17, SLC1A5, PRKD3, RBM15B, SBNO1, HMOX1, PGM2L1, PIGR, HSPA5, BRD10, AUP1, EIF3A, NUFIP2, SERPINB6, TRIP11, SLC2A5, ELF4,
SLC6A6, POLR3G, TXLNG, AFDN, SLFN5, DCP1A, ATP13A3, SOX5, PAPOLG, CRCP, TM9SF3, SOCS6, CRK, NCSTN, FRMD4A, STRN, ATF3, ZNF664, TTLL7, CACUL1, SYNJ1, TGIF2, TRMT10C, ZNF770, KLHL23,
ABHD17B, LAPTM5, IRF4, YTHDF1, SLC30A9, GRAMD1B, POLR1B, SAP30L, EIF4ENIF1, PHF13, GLS2, MRPS27, ITGA2, CERS2, SLC17A5, DOCK11, GPBP1L1, THAP6, ERLIN2, CSTF2T, RTF1, NUP153, PTRH2, KIF3B, PAIP1,
PLBD2, ZIM3, LILRA1, TACC1, PECR, PLXNC1, FAM219A, PPP1R15B, AP1S3, CERT1, TIPARP, SLMAP, LACTB2, ARHGEF12, UBP1, DOC2B, PCYT1A, DCTN4, EIF5, CDC37L1, ZNF562, CDS2, CHUK, MED21, SPIC,
SLC38A1, DHRS9, ICMT, MSL2, EPB41L4B, LGALS1, PSMC6, ROCK2, PTCD2, BAZ1B, ZNF621, PFKFB3, ZSCAN32, ARPP19, ARPC1A, CCDC117, ERCC6, TMEM278, ZNF623, AMZ1, LARP4, ANKRD27, ERLIN1, RANBP2, MEIS2,
SMARCA2, SYNGAP1, CD274, WAC, MLEC, TMTC3, AHCTF1, RASGRP4, ZNF830, TMEM243, TRIM25, TRPS1, WSB2, UGGT1, RIC8B, TM2D3, C21orf91, YY1, EHF, IL2RA, PPTC7, ACSL1, PUM2, WDR3, GNL3,
MTRR, PLEKHA7, LRP6, TRAF1, MFAP3, ANKS1A, CR1, MICU1, DPP8, MAVS, PDPK1, TMEM163, SLC23A1, USF3, MAT2A, CKAP4, ATP2B1, PUM1, MAP6, TANK, SLC7A1, FAM20B, FBXO28, ASPNAT, GMFB,
FGD6, TNFRSF1B, FEM1C, ZHX1, NAGK, PPP1R10, SDE2, LRRC58, MCL1, RAB12, TCP11L1, HEMK2, TLE4, LACTB, PER2, STXBP5, LEPROTL1, CTSH, PLAGL2, ATP6V0A2, MIB1, PIP4K2C, DPH3, TRIM27, MEX3C,
KBTBD6, AIRIM, SRI, PFKFB2, COL8A2, RASSF2, CAPN2, THRB, RIOX2, F2R, UBN1, PROC, CAV1, RALB, PTPN11, LMBR1, STK35, GDE1, ERCC6L2, FKTN, STAT3, STX12, TRABD2A, ZNF281, ADNP,
CFLAR, EPB41L4A, CD36, HAUS6, MT1G, IL12A, PRKAG2, MAN1A2, SPECC1L, PNMA6A, TUT4, ASB2, GALNT10, FARP1, SEC24A, FUBP3, NMT2, LRBA, KBTBD11, ERGIC3, CBX6, ACP3, HCCS, TTC27, SEC22C,
DNAJA2, HM13, POFUT1, NETO2, RNF6, SLC39A8, ZNF805, JAGN1, LRIG2, IL2RB, FASTKD5, APMAP, INTS6, KIF16B, DIRAS1, BMAL1, RTTN, MBD4, AHR, EIF2A, SGSM1, NIPAL3, DDI2, SCO1, EPS8,
LY75-CD302, POGLUT1, SPAG9, COPA, NDFIP1, SLC26A2, MPHOSPH8, TET2, TTBK2, KIF5B, UTP23, RPS6KA1, EXOC6, FSTL1, FAM135A, EMILIN2, CTTNBP2NL, GRAP2, HIVEP1, ETV3, CMAS, CPSF6, PCID2, DPP4, GRPEL2,
TRIM37, FAM167A, TERF2, STK4, LMO7, SERPIND1, DNASE1L3, ARL15, ATP1A4, APH1B, DGKH, BCL7A, CLCN4, DNAJC24, SUDS3, HCFC2, TNFAIP1, COA7, GDI2, TBC1D31, RWDD1, TMEM181, TBK1, SLC25A27, SERTAD2,
PSTPIP2, PPFIA1, FLT3, DHX29, CCPG1, PRDM4, ENOX2, ACVR2B, NIN, ACOX3, DDX56, MAP1B, CTTN, VPS8, C6orf120, CDYL2, STARD7, NIFK, ACER3, SLC43A3, BIRC2, SETD7, SNX29, USP46, NFX1,
SLC36A1, QTRT2, ZBTB24, TLCD4, HMGXB4, ABCA3, PURB, M6PR, EIF4E2, HABP4, WNT11, EPOP, UMPS, YWHAG, HYCC2, NLGN2, SDAD1, PHACTR2, RAB11FIP4, GNPTAB, SEPTIN8, AP4E1, GOLM1, MAGEF1, MIER1,
SLC25A24, GCNT1, NR1D2, AP2B1, SOCS4, CXCL10, ARCN1, IDS, ATP1B1, SNX18, DTNBP1, DNAJC16, CCDC68, PLSCR3, VMA21, AGPS, RGS18, DENND11, ABR, AEN, GIGYF2, NOMO2, RBBP5, ELMO2, S100A4,
LTAP1, NUP50, SPAG1, HIP1, STX2, ATF7IP, NAA25, SLC2A13, CCNT1, RAB2A, TMEM185B, PAFAH1B2, PDZD8, ZNF675, ESCO1, SMAD4, ARFGEF1, KLHL11, SCPEP1, KLHL29, SRGN, ZC3HAV1, TBC1D22B, SYT4, SLC9D1,
TNRC6C, ZNF37A, HOMER2, FNDC3B, CGAS, SLC39A14, DGAT2, ARL13B, LTV1, ZNF510, CNOT6, SEC23A, STAM, CCNB1IP1, ERRFI1, LOXL3, WRN, TIAM1, FUT8, TMEM167A, RPS6KA2, JMY, CAMSAP2, ZNF322, TMEM165,
RNF103-CHMP3, KLHL20, LYRM1, ANKRD40, KDELR2, FITM2, BAZ1A, DOCK4, SACM1L, MTNAP1, PIP5K1B, SLC38A9, EPS15, CUL5, ARHGAP35, AK8, JADE3, ANXA2, ARAP2, FBH1, EIF2AK4, OSTF1, PLAA, SH2D2A, MSL3,
MPZ, IGF2BP1, TMPRSS6, DCTN5, SLC39A6, GAB2, ZNF507, CLPTM1L, COG2, SERTM2, RBM12, HIPK1, STEAP3, THOC5, SLC71A2, ZNF556, EEF2K, ZBTB21, MYO9A, ENPP4, TLK2, GNL3L, ITGAX, GPATCH11, ZBED4,
CTTNBP2, VEZT, CLCC1, CD58, TNFAIP3, TOR3A, RPL7L1, ZMPSTE24, SLC41A1, NAB1, ZNF274, RBM17, WDR43, CSNK1G1, ADPRH, MTARC2, CXorf38, FASTKD3, ARHGAP25, ATP2A2, ASXL2, CHORDC1, DST, IGSF11, POU2AF3,
PPARA, ALG11, EFCAB14, ADCY8, PPP1R16B, SGCB, AHNAK, TYW1, LARP4B, PLAGL1, SPIRE1, PHLDA1, ZNF367, DDHD2, WDFY1, CD44, PHTF1, GCLC, ZBTB39, ZNF275, ARHGEF10, GTF2E1, DCAF17, CD55, CHPT1,
RCN1, CD226, DOCK6, SSR2, KRIT1, PI4K2A, EBI3, LIN52, SENP5, MSRB1, ZSCAN9, TSLIG2, ZMAT3, C10orf88, WARS1, ERC1, NUDT16, ATP11A, TRPC1, AIG1, SCYL2, RLIM, TTPAL, HIC1, IP6K1,
EDEM1, YTHDF3, KNOP1, NGRN, POLR1E, SFXN3, PPP1R26, EIF3M, PPM1E, RC3H2, QSER1, GOPC, TANGO2, TUBGCP3, SRPRB, NIP7, GDI1, PPP1R9B, DQX1, UBE3C, XRN2, AMOTL1, ZDHHC2, RRN3, SDR42E1,
SBDS, REV1, SLAMF7, PACC1, ZNF267, DEPP1, EGR2, CDC42BPA, ULK2, IRF2, USP12, AP4B1, ATP6V0A1, GPATCH8, LSM2, ITGAD, IL10, UGT2B17, NTPCR, CCDC186, TMEM168, GNE, WDR82, ESF1, KIF1B,
CPT1A, IPO7, MCM3AP, MAGI3, SNX12, TMEM127, PHF23, EXOC8, FAM169A, ZNF140, ARRB2, GLCE, ZBTB32, CRKL, KCTD6, PPFIBP2, NRBF2, PAX2
